# CPC012 A549 24H-BRD-K86472598-10.0

Organism: Homo sapiens
Source: Enrichr library LINCS L1000 Chem Pert
Set type: genes differentially expressed after treatment with a drug or compound
Resource: https://clue.io/

Up-regulated or higher (84):
TNFAIP8, PBX1, LONP2, GULP1, LOC220594, PKP3, DCUN1D4, CACNG5, HAVCR1, PLSCR2, ADARB1, DICER1, TM9SF2, IFNGR1, TBX10, PRDM5, NRL, KCNN4, CACNG4, GRHPR, CES2, TCP10L3, EN1, DSN1, AGBL5,
LIMCH1, HYAL4, KLHL27, DCAF11, ENOPH1, TALDO1, RTN3, NABP1, NRF1, IFRD1, TANC2, GRK6, PRR14, PTPRO, KDM4A, NOX4, IER3IP1, CALU, ADGRG1, NUP93, KLF9, PLA2G2E, NFKBIE, HFE, LSM14A,
PHGDH, GPHN, PTPN22, ATF7IP, HSPA1L, JPT2, ARHGAP35, INF2, SLC29A1, IL22RA1, PMEPA1, IGHM, ARHGAP33, GRM4, CYCS, IMPDH1, IFNA14, ITFG1, UBAP2L, FRYL, PRKCI, IRS4, KIF18B, ZFAND5, DTNA,
CYP2R1, MELK, CRTAP, TAX1BP1, FAM149B1, CAD, HTR5A, CTSE, MARCKS

Down-regulated or lower (109):
ABHD3 ACTN4 ADAM3A AGL AKT1 ANAPC5 APBB2 APMAP APOD APOOL ARFGEF1 ARHGAP25 ARMH3 ARTN ASB1 ASCL1 ASGR2 ATF4 ATP6V0C ATP6V1D AZGP1 B3GALT1 B4GALT3 BAHD1 BCLAF1
BID BLOC1S1 BRCA2 BTBD3 C19orf53 C2CD2 C6orf62 CACNA1I CAPN2 CASKIN2 CCDC33 CCDC40 CCDC81 CCL5 CCR10 CD33 CD47 CD55 CD68 CD86 CDC14B CDKN2D CETN3 CHKB CHRNA4
CLPP CLSTN1 CLUL1 CNGB1 COL4A1 CPNE6 CPSF7 DAXX DDX27 DENR DHRS7B DHX9 DMD DNPH1 DPM2 DRAP1 DUSP3 EHMT1 ELK1 EML3 EMX1 EPHA3 ERBB2 ESRRA ETF1
FAM120C FAM13B FEN1 FRZB GAR1 GAS8-AS1 GFRA3 GIPC1 GNG5 GOLPH3L GUK1 HESX1 HLA-DRA ID2 IDH2 KIFBP MBNL1 MISP MYL9 NALF2 NGRN NRG1 NTRK2 OXCT1 PGGHG
PIGB PLS1 PSME1 QTMAN RAB27A SHB STAT5B THAP11 TMEM230
